# Fty720 Compartment Multiple Sclerosis GSE101753 1

Organism: Mus musculus
Source: Enrichr library RNAseq Automatic GEO Signatures Mouse
Set type: genes differentially expressed between conditions of a GEO RNA-seq study

Up-regulated or higher (250):
1700030K09Rik, AB124611, Abcg1, Abcg3, Abhd12, AC182748.2, Ace, Acp5, Agpat4, Ank, Ano6, Ap4m1, Apol7b, Arl5a, Atp1b1, Banp, Bcl2a1a, Bcl2l11, Bcr, Bhlhe40, Cat, Cbx6, Ccdc71l, Ccdc88b, Ccng2,
Cd209a, Cd300c2, Cd300e, Cd86, Cd93, Cdk6, Ceacam1, Cenpa, Chek2, Chordc1, Cited4, Clcn5, Cnnm3, Cnot8, Col4a1, Col4a2, Cpne1, Crot, Csrp2, Cyp4f18, Dcaf12, Dck, Dctn5, Dcun1d1, Ddhd1,
Dhrs3, Dipk2a, Dnah12, Dnah8, Dpep2, Dpep3, Dscam, Dusp6, Elovl5, Endod1, Epb41l4b, Epha2, Ephx1, Fabp4, Fam117a, Fam168a, Fam20a, Fam222a, Fam53b, Fbxl5, Fcgr4, Fcgrt, Fcho2, Fer1l5, Fgfr1,
Fkbp5, Flcn, Frat1, Frat2, Fxr1, Fyn, Fzd4, Gbp3, Gclc, Gfi1, Gfod1, Ggta1, Gid4, Gm4956, Gm6104, Gngt2, Gnpda1, Gns, Gprc5b, H1f2, H3f3a, Havcr2, Hbp1, Hpgd, Hspa4l,
Hycc1, Iglc2, Il12rb2, Inpp5d, Irf2bp2, Irs1, Itgax, Itm2a, Jak2, Kcne3, Kcnk13, Kif2a, Klhl6, Klhl9, Klrb1a, Ldlrap1, Leprotl1, Lgmn, Lifr, Lman2l, Lpin2, Lrrn4, Lrrc47, Lyn, Maf,
Manba, Map2k6, Marcks, Matk, Mavs, Mgst2, Mknk1, Mst1r, Mta3, Mxd4, N4bp2l1, Naip5, Naip6, Narf, Natd1, Nectin1, Neu1, Nfyb, Npr2, Nrgn, Nsmf, Nudt3, Id3, Oser1, Otud5,
P4ha1, Paip2, Pag1, Pcmt1, Pdcd4, Pde2a, Pde3b, Pdgfb, Pex13, Pfkfb3, Pgm2l1, Pik3ip1, Pkig, Plekha1, Plekhg5, Pmepa1, Pot1b, Ppp1r21, Ppp1r26, Ppp2r5a, Prkcd, Prmt9, Prss30, Pten, Ptpn22,
Rasgef1a, Rhoq, Rin3, Rmnd5a, Rnf122, Rnf169, Rnf181, RP24-560O24.2, Rpl14-ps1, Rragd, Rundc3a, Rxrb, Sapcd1, Sat1, Serinc3, Sft2d2, Sgk1, Sgk3, Sgms1, Shf, Slc12a4, Slc25a37, Slc7a7, Smc6, Smurf2,
Snx27, Snx5, Sox4, Spast, Sppl3, Spry1, Spry2, Ssh2, St13, Stat4, Ston1, Stra6l, Strip2, Sult1a1, Supt4a, Taf4, Tcf7l2, Tg, Tmc7, Tmem121b, Tmem35b, Tmem86a, Tmem86b, Tmprss3, Tob1,
Tpcn1, Tpra1, Trp53inp1, Tsc22d1, Tspan14, U2af1, Uap1l1, Ube2a, Ube2b, Ube2h, Ubl3, Ubr7, Usp15, Usp3, Vapb, Vegfc, Wdr45, Wls, Ypel2, Zbtb16, Zfp358, Zfp703, Zfp992, Zkscan16, Znrf1

Down-regulated or lower (249):
4930503L19Rik, 4930523C07Rik, 6030468B19Rik, 6430550D23Rik, Abcc1, Abhd14a, AC125149.1, AC149090.1, Add3, Afmid, Agbl3, Amigo2, Angel1, Ap1g2, Apc2, Arhgap5, AU041133, B3gnt7, B4galnt1, Bbs2, BC004004, BC051142, Bcl9l, Bfsp2, Brat1,
Bspry, Capg, Casp1, Ccr6, Cd2ap, Cd40, Cd48, Cd69, Cdk2ap1rt, Cdt1, Cenpb, Cfap43, Champ1, Chst10, Cimap3, Cisd3, Cltb, Col5a3, Crb3, Csprs, Ctso, Cxcr5, Cyp4v3, Cyp51, Ddx19b,
Ddx25, Ddx60, Dll1, Dmpk, Dmwd, Dnajc9, Dock10, Dock2, Dock6, Dusp4, Eif5a2, Eme2, Enkur, Entpd4, Eogt, Ercc6l2, Exoc1, Exoc6b, Extl1, Ezr, Farp2, Fasn, Fastkd2, Fbxo47, Fhip1a,
Flt3l, Fos, Fsip1, Galnt6, Get1, Gimap4, Gm14308, Gm14584, GM15440, Gm21811, Gm43064, Gm45234, Gm5421, Gnl3l, Gnptab, Gpr132, Gpr183, H2-DMa, H2-T10, H2-T22, Hmgcr, Hmgcs1, Hsd17b7, Hspg2, Htt,
Iars2, Idi1, Ift46, Igkv6-32, Impg2, Inpp4b, Itgb7, Kdm6b, Khdrbs1, Kif16b, Klf12, Klf6, Klf7, Kras, Lamp3, Ldlr, Lpcat1, Lrrc20, Lrrc23, Lss, Ltv1, Lyst, Man1a, Map3k9, Mapk11,
Mapk12, Med16, Mettl22, Mgat4a, Mical1, Mlh1, Mrpl38, Mrps18b, Mrtfb, Mtap, Mthfsl, Mup-ps24, Myo9a, Nek4, Nek8, Nfatc2, Nid1, Nipsnap2, Nlrc4, Nop14, Nudt6, Or11a2-ps1, Or1o3, Pacsin1, Pakap,
Patj, Pcbp4, Pdcd1lg2, Pear1, Per2, Pfas, Pgm3, Plek, Pofut1, Polr3d, Pomgnt1, Pou6f1, Ppcs, Pprc1, Prpf40b, Prss12, Ptk2, Ptpn21, Lars1, Rab11fip2, Rab6b, Rad54l2, Ralgds, Rap1gds1, Rasal1,
Rcn3, Rnf157, Rorc, Rrad, Ryr2, Scart2, Setbp1, Sh2d2a, Sh2d6, Shank1, Sipa1l1, Sit1, Rfc1, Slc25a15, Slc26a2, Slc29a4, Slc35d2, Slc41a2, Slc4a8, Slc52a2, Smyd5, Snap29, Spryd3, Sqle, Srebf2,
Srms, St8sia6, Stac2, Stard4, Stat2, Sting1, Stoml1, Stt3b, Taf4b, Tagap, Tap2, Tbl3, Tcf20, Tha1, Tmem140, Tnik, Tnn, Traf1, Trim68, Trim7, Trnau1ap, Trpm4, Tspan17, Ttbk1, Ttc28,
Tub, Tuba1a, Tubgcp2, Ublcp1, Usp35, Utp14b, Vash2, Vmn2r96, Vps37b, Vwa8, Wwp1, Xrcc5, Zbtb32, Zc3h6, Zfhx2, Zfp267, Zfp287, Zfp830, Zfp946, Zkscan7, Zmat1, Znfx1, Zscan26, Zswim4

Study: GSE101753
